Antipyrine-1500 mg/kg in CMC-Rat-Kidney-1d
Rattus norvegicus, Enrichr library DrugMatrix

Set type: genes differentially expressed in rat or human cells and tissues after a compound
Resource: https://ntp.niehs.nih.gov/drugmatrix/

Up-regulated or higher (301):
Anxa1, Ing4, Psmc2, Ubr5, Cdo1, Retsat, Acaa2, Tpd52l2, Ccl6, RGD1564906, Sft2d1, Prodh2, Sostdc1, Ankrd10, Etfb, Ren, Tgm2, Fundc1, Map4k3, Kgd4, B3galnt1, Lsm14a, Rnf128, Uqcrc2, Ltap1,
Slc25a25, Uap1l1, Rsrc2, Plpp2, Mrps7, Fgf9, Mal2, Apoe, Ndufv2, Tacr1, Nubp1, Adora3, Kat5, Clk4, Scrn2, Park7, Nudt14, Gpx8, Tmed7, Pisd, Gnmt, Umod, Cdc50a, Dohh, Atp6v1f,
Trappc2l, Tmem205, Arl6ip5, Cmbl, Tent4b, Tmlhe, Gpx3, Nr1h4, Trappc5, Cavin2, Clns1a, Gsta3, Xpo1, Mrpl41, Nedd4, Timm8a1, Ssc4d, Mrps33, Mrpl53, Gclc, Slco1a8, Itpa, Arl2bp, Pdcd6ip, Vegfa,
Tmem223, Rpl32, Kcna2, Pip4k2c, Sars1, Ephx1, LOC103690178, Ythdf3, Popdc2, Atp5f1c, Glrx3, Slc25a45, Ndufs2, Tmem80, Lage3, Slc3a1, Atp5mc1, Ikzf5, Ciao2a, Acads, Selenoh, Tmem204, Emc10, Ankmy2, LOC690109,
Yipf1, Cndp1, Gldc, Dapk1, Mccc1, Hpn, Cox7b, Fahd2a, Osgin1, Mrps23, Ankrd46, B3GNT1, Sod2, Tbca, Upb1, Gdi2, Crym, Tgoln2, Agxt2, Fibp, Akr1a1, Mcee, Cope, Gamt, Uqcc2,
Smagp, Rbbp6, Hikeshi, Use1, Gss, Sertad1, Sptbn1, Uba2, Ndfip1, Atp5mc3, Itm2c, HIAT1, Dlg1, Psmb7, Macrod1, Rps15, Alkbh3, Gclm, Tmem116, Tcea3, Mgp, Dnpep, Kmt2b, Haao, Ankrd13c,
Chd1l, Inmt, Pxmp4, Acat1, Marchf6, Tmem150a, Ugdh, Odc1, Trappc1, Iah1, Rnls, Rps17, Hadh, Slc22a18, Mrpl9, Tarbp2, Uqcrh, Atp6v0b, Nipsnap1, Prdx1, Zfp36, Decr1, Col6a3, Dnajc8, Son,
Scoc, Tspan3, Akr1b15, Pyroxd2, Col4a5, Pgcka1, Rps10, UGT1A6, Rps20, Eif5, Smad5, Psma5, Cisd3, Akr7a3, Exosc5, Rarres2, Dcn, C1galt1c1, Mif, Btf3, Acss2, Rpl23, Mdh2, Ppp4r3a, Nit2,
C18h18orf32, C1h11orf58, Ptcd3, Tmem147, Sdhb, Timm10, Cstb, Vps25, Selenof, Acsl3, Kifc1, Taldo1, Pck1, Gdf15, Crb3, Hif1a, Fcgrt, Fxyd2, Fbxw5, Dusp3, Cryz, Banf1, Enpep, Rbp1, Rbis,
Rps11, Urod, Rps8, Atp5mc2, Gal, Sert1, Per1, Acadl, Rab11fip5, Atp5f1d, Fuca1, Psma2, Fuom, Cops6, Oplah, Asgr2, Gstp1, G0s2, Rhoc, Bsg, Tagln2, Cpt1a, Map2k5, Tfam, Psma6,
Psmb4, Lamtor2, Araf, Pfdn5, Mgst1, Dusp11, Skic8, Nfib, Tsku, Mob4, C13h1orf116, Mtx2, Cul3, Eci3, C5h1orf210, Sephs2, Stn1, Ctsl, Ndufb8, Tpt1, Hadhb, Sar1b, Nlgn2, Tst, Ldhal1,
Irak1, Pbld1, Cfap20, Ubl3, Erlin1, Hpgd, Ccdc126, Mcrip2, Nme2, Cyp2e1, Acadvl, Gsta2, Hsd17b10, Mrps5, Zfand6, Abcb6, Ndufa10l1, Brox, C7h8orf82, Mpc1, Naxd, Cdk1, Ppfia4, Pecr, Khk,
Glyatl2

Down-regulated or lower (299):
Aadat Abca2 Abhd14b Acadm Acox1 Acsm2 Acta2 Acy1 Adss2 Aif1 Aifm1 Ak2 Ak3 Akr1b1 Amfr Anpep Anxa5 Apcs Arf4 Arid2 Atp1b1 Atp5f1a Atp5pb Atp6ap2 Atp6v1a
Atp6v1c1 Bckdhb Bckdk Bet1 Bex3 Bkgd Btbd2 Bzw1 C10h5orf15 C1qbp Calb1 Calm2 Calm3 Canx Cbs Ccdc47 Ccni Cd53 Cd63 Cd74 Cdc42 Cela1 Ces1c Cfl1 Chst10
Cisd1 Clk2 Clta Cltrn Cnpy3 Coa5 Col4a1 Comt Copa Cops9 Copz1 Cox14 Cox5a Cpq Crtap Csde1 Ctbp1 Cux1-ps1 Cxcl16 Cxxc5 Cyb5a Cycs Cyp51 Ddc Ddx27
Defb1 Degs1 Dgkg Dio1 Dis3l Dlat Dpp7 Dpys Dusp7 Dynll1 Dynll2 Echs1 Eef1b2 Eef2 Egf Eif4g2 Epcam Ephx2 Espn Fahd1 Fbln5 Fbp1 Fbxw11 Fh Fth1
Furin Fyttd1 G6pc1 Galnt11 Gatm Gc Gfm1 Glmp Glul Gnb1 Gnptg Grpel1 Gstt3 Gucy1b2 Guk1 Hao2 Hbs1l Hexa HIST1H4B Hmgn1 Hnrnpf Hnrnpk Hoga1 Hsbp1 Hspa5
Hspa8 Hspe1 Igfbp5 Igsf11 Immt Isyna1 Itgb1 Jade1 Kiaa1191 Klc1 Klf9 Pnp Krt7 Lactb2 Lamp1 Ldhb Lhpp Lmcd1 LOC100910973 LOC120101643 LOC302085 Lrp2 Lrpap1 Lyz2 Maf
Manba Manf Me1 Mgat4b Micos10 Mpp1 Mpst Mrfap1 Mrpl18 Mrps16 Msmo1 Mtarc2 Mtch2 Napa Ncbp1 Ndrg1 Ndufa3 Ndufb11 Nedd8 Nherf1 Nlrp6 Nme1 Npc2 Npm1 Nptxr
Nudt4 Nudt7 Oxa1l P4ha2 Pah Palm2akap2 Pawr Pcca Pccb Pdia3 Pgam1 Pgap6 Pgk1 Pgrmc1 Pkig Plac8 Plau Plbd2 Plcg1 Plekhb2 Plpbp Pole4 Ppp1ca Ppp1cc Ppp2ca
Ppp2cb Ppp2r1b Prkar2a Prlr Prss8 Prxl2b Psph Ptger3 Pts Puf60 Rab24 Rad23b Ranbp1 RGD1561181 RGD1565889 Rheb Rmnd5a Rnf5 Rnpep Rpl10a Rpl39 Rpl6 Rps19 Rps3a Rps6
Rpsa Rraga RT1-Da Rtl8a S100a4 Samm50 Sc5d Scamp1 Sdcbp Sec11a Selenop Sephs1 Serp1 Sf3b2 Sfrp2 Sgta Slc16a1 Slc22a1 Slc25a10 Slc25a3 Slc25a30 Slc37a4 Slc4a4 Slc6a18 Slc7a9
Smpd1 Snrpb Snrpel1 Snw1 Snx3 Snx6 Sparc Spp2 Srp72 Srsf5 Stard7 Stmn1 Sult1c2a Supt16h Swi5 Tagln Tardbp Tceal9 Tcp1 Tff3 Timm17a Tmed10 Tmed2 Tmed9 Tmem50b
Tns1 Tomm22 Tpcn1 Tpm2 Tpm4 Tpp1 Tram1 Trim28 Tsc22d1 Tsen34 Tubb5 Txnip Tyrobp Ube2l3 Ubqln1 Vdac2 Vps29 Wbp2 Wnk1 Wsb2 Ybx1 Ywhah Zfp354a Zfp36l2
